Organism: Mus musculus
Source: Enrichr library RNAseq Automatic GEO Signatures Mouse
Set type: genes differentially expressed between conditions of a GEO RNA-seq study

Up-regulated or higher (250):
5730455P16Rik 9330159F19Rik Abca7 Abca8a Ablim1 Acot7 Akap19 Alg2 Ankrd27 Ankrd34c Ankrd45 Arhgap44 Arid5b Arl4c Arl5a Armcx4 Armcx5 Atad2b Atf4 Atn1 Atp6ap1 Atp6v1a Basp1 Bex2 Bmi1
Bnip2 Btrc C77370 Cacng7 Cadps Camk2d Camk2n2 Capn10 Capn5 Caprin2 Castor2 Ccar1 Ccdc136 Ccdc157 Ccdc77 Ccpg1 Cd200 Cd46 Cdh12 Cdh18 Cdk14 Cert1 Chd3 Chl1 Chuk
Cib2 Ckap4 Clip3 Clvs2 Cmas Cmip Cnih3 Cnnm3 Cnrip1 Cpne6 Cramp1 Dctn2 Ddx60 Dgke Disp2 Dph3 Dus2 Efr3a Eid2b Elavl2 Elovl4 Enah Epb41l4b Epc2 Ercc5
Faah Fam169a Fam98b Flot1 Fxyd6 Rufy3 Gabra3 Gdi1 Gm13303 GM20721 Gm4631 Gnas Gng2 Gng3 Gng4 Gpi1 Gpr22 Gprasp1 Gprasp2 Gprin1 Grb10 Grk6 Gucy2f Guf1 Hapln4
Hcn1 Hmgn5 Hsp90aa1 Hspb6 Htr5a Ids Ifi27 Ifit1 Ifit3 Igsf10 Igtp Ildr2 Impact Ipo5 Irgm2 Iscu Kcnj3 Klc1 Klhl12 Kpna4 Krtcap2 L3mbtl3 Lancl2 Leng8 Lgals3bp
Lpin2 Lrrn3 Ltbp4 Macroh2a1 Magi1 Map3k7 Map3k9 Mast1 Mb21d2 Mblac2 Micu3 Mipol1 Morf4l1 Mybl1 Myl6b Nalf1 Nap1l5 Nars1 Nelfb Neurod2 Nfya Nkrf Nme7 Npr2 Oasl2
Parp12 Pask Pcdh19 Pcdh20 Pdk1 Pex11b Pgap4 Phactr4 Ccn3 Plxna1 Polr2a Polr2m Pou4f1 Ppm1e Ppm1l Ppp1r26 Ppp1r3f Prkar1b Prmt2 Prr13 Prrg3 Prune2 Psmd9 Psme1 Ptprk Rab2b
Rab6a Rab9b Rad18 Rad23b Ralyl Reep5 Rnf14 Rnf213 Rnf38 Rtp4 Satb1 Satb2 Scn9a Serpina3n Sez6l Sfmbt2 Sh3gl2 Shoc2 Sidt1 Slc2a1 Slc30a3 Slc35g2 Slc4a8 Slc8a1 Slitrk1
Smc2 Smyd2 Snrnp70 Snrpn Sobp Sox5 Sphkap Srp9 Srrm4 Srsf6 Ssh1 Stat1 Stmn2 Strip1 Stx12 Sumf1 Suv39h1 Syn1 Syngr3 Synj1 Syp Taf15 Tagap1 Tbc1d1 Tceal3
Tcerg1 Tcp11l1 Tex9 Tmem245 Tnfaip8l3 Tnnt2 Tpx2 Tram1 Trim66 Trmt112 Tspyl3 Tspyl4 Tuba1b Tubb2a Uba1 Uba3 Usp13 Vwa5b2 Washc4 Wdr6 Zcchc18 Zdhhc24 Zfp655 Zfp719

Down-regulated or lower (250):
Kcnh3, Akap9, Jcad, Kcnip2, Dnah1, Slc4a4, Rarb, Trank1, Camk2a, Kcnq5, Myo1b, Tomm70a, Camkk2, Lrp13, Rgs4, Phyhip, St8sia3, Klhl2, Ckb, Oprk1, Hipk4, Thsd7a, Rasgrp2, Cacng3, Kcnd2,
Rgs8, Lynx1, Sorcs2, Slc1a2, Pde7b, Fam184b, Pde1b, Gpr155, Kcnk2, Cnr1, Atp2b2, Ppp1r16b, Jph4, Atf6, Syndig1l, Hrh3, Ngef, Sipa1l1, Pcsk2, Necab2, Osbpl8, Sh3rf2, Slc5a7, Chn1, Tmod1,
Oprd1, Grik2, Inhba, Gucy1a1, Grm1, Gpr158, Ric8b, Ddn, Itpr1, Ppp3ca, Camkv, Grm4, Cdk19, Spock3, Ca12, Fosl2, Gpr6, Tacr1, Ndrg2, Ca11, Rgs2, Arhgap33, Rph3a, Baiap2, Rasgrp1,
Rasl10b, Krt222, Pals2, Scn2b, Gpm6b, Ptk2b, Pmepa1, Rbfox1, Tlnrd1, Spata2l, Plekha5, Smarcd1, Septin5, Htr1b, Adora2a, Pdp1, Syt12, Lpcat4, Tacc1, Plcb1, Kctd1, Arel1, Ano3, Myh10, Akap5,
Cx3cl1, Fbxl16, Inf2, Caln1, Foxp1, Nexn, Penk, Dgkb, Pdpk1, Ctxn1, Nos1, Fa2h, AI593442, Pcp4, Egr2, Zswim6, D430041D05Rik, Doc2b, Anks1b, Kcnh4, Mal, Kcnab1, Myt1l, Glce, Arpp21,
Grm3, Chst11, Rgs9, Fat3, Actn2, Gng7, Mink1, Igfbp5, Cracdl, Igsf9b, Reln, Arpp19, Gcnt2, Ccdc88c, Arc, Ntrk3, Camk4, Lingo3, Atp2a2, Ppp1r9a, Kcnj2, Prkcb, Gsg1l, Npas2, Ankk1,
Kcna4, Dock4, Nefm, Ank3, St8sia2, Ncan, Foxo1, Myo5b, Hpca, Adamts3, Gli3, Camk2b, Gpr88, Arhgap20, Scn4b, Gprin3, Ankrd63, Cyld, Nin, Pdzd2, Pde2a, Gabrd, Ttyh1, Ppp1r1b, Ablim2,
Hrk, Mobp, Pcp4l1, Pde10a, Skil, Gpr83, Drd2, Rgs7bp, Sec14l1, Smpd3, Kctd17, Tcf20, Slc25a37, Itga9, Dlg2, Egr1, Aff3, Cap1, Camk2n1, Lmo2, Acvr1c, Ppp4r4, Rgs11, Epyc, Pde1c,
Slc26a5, Cyp2s1, Atp2b1, Mmp17, Kazn, Pitpnm2, Cd4, Adcy5, Cacna2d3, Wipf3, Tgfa, Unc13c, Neto1, Gnal, Inka2, Per1, Ugt8a, Elapor1, Ivns1abp, Actn1, Ryr1, Nrep, Drd1, Arid3b, Phactr1,
Vat1l, Strn, Id4, Coch, Calm1, GM28048, Lrrk2, Nhsl2, Trim9, Homer1, Pdyn, Slmap, Bcr, Cplx2, Peli2, Cacng4, Ido1, Diras2, Rasd2, Ptpn5, Lrtm1, Lrtm2, Akt2, Lrrc7, Sv2c

Set: Differential Striatum R6 Huntington GSE109416 1
Study: GSE109416
